Organism: Homo sapiens
Source: CM4AI KOLF21J CRISPRi Gene Perturbation Atlas, Harmonizome

Up-regulated genes (250):
ABCA2, ABCB11, ABHD17A, ABRA, ACAA1, ACSM4, ADGRE3, ADRA1A, ALDH3A1, ANKS3, APOC2, AQP7, ARPP21, ASCL3, ATXN7L2, BANF2, BHLHE40, BMP5, BOD1L2, BTG4, C11orf42, C11orf68, CABP4, CACNB3, CACNG1,
CALHM2, CAMK2G, CARM1, CASQ2, CATIP, CCER2, CD209, CD27, CD274, CD300A, CD9, CDH4, CEP55, CERS3, CFAP184, CFAP54, CFAP70, CHIT1, CHP1, CHRND, CIMIP4, CLDN23, CLEC14A, CLUL1, COL6A2,
CPLANE2, CPLX4, CRACDL, CTAGE9, CTF1, CTSW, DEFB107B, DHRS2, DLL4, DNAI3, DNAJC5G, DRC7, DUSP26, DUSP29, ECE2, EIF2S3B, EPHX4, ETV2, FAF1, FAM133A, FAM186B, FAT3, FBXL12, FBXO46, FCN3,
FMNL2, FNDC7, FOXA1, FOXC2, FOXE3, FOXK2, FOXP3, FPR2, FRRS1L, FSTL3, FUT3, GABARAPL2, GABRG1, GALNT3, GATAD1, GBA3, GCLC, GDPGP1, GGN, GLT1D1, GOLGA8J, GPR37L1, GPR75, GPR85, GRAP,
GSC, H4C14, HIGD1C, HOMER1, HOPX, HRH1, HRH4, ICAM2, IFI16, IFNK, IFT70A, IL16, IL1A, IL23R, IQCF1, KCNH3, KCNJ4, KCNU1, KDM1A, KLHL35, KLK3, KMO, KRABD1, LAMB3, LCK,
LIPF, LPAR5, LRRC36, LRRC55, LRRC61, LRRIQ4, LRRN3, MAGED4, MAPK8IP1, MED26, MEIG1, MEOX1, MLIP, MMP20, MMP3, MORC2, MRPL32, MST1R, MTTP, MUSTN1, MXRA5, MYMK, MYOT, NAT16, NENF,
NEU4, NIPAL4, NPNT, NR1I3, NSD1, OAS1, OLIG1, OR2A5, OR2T8, OR51B5, OR51I2, OR52P1, OVOL1, PADI4, PAX6, PCDHGA9, PCMT1, PDCD1, PDZD9, PELI1, PELI2, PF4, PLA2G2F, PLA2G4B, PLN,
PPAN, PPBP, PPP3R1, PRPSAP2, PSORS1C1, PTGFRN, PTPN22, R3HDM1, RAD1, RAMACL, RAP1GAP2, RDH16, REP15, RGPD8, RGSL1, RMP64, RPA4, RSPH10B, RTCA, SAMD11, SAMD15, SAXO4, SDSL, SERPINB5, SIGLEC1,
SLC13A2, SLC17A5, SLC22A14, SLC22A24, SLC22A8, SLC2A2, SLC30A10, SLC38A8, SLC4A9, SLC50A1, SLC6A13, SLC7A9, SMIM12, SNTN, SNX4, SPTBN5, ST6GALNAC1, STOML3, TAS2R30, TAS2R60, TBPL1, TCERG1L, TEX38, TGM1, TICRR,
TMEM190, TMPRSS11D, TNC, TNFSF15, TPPP3, TPTE, TSKS, TSPAN19, TTLL4, UPK3A, UPK3B, USP26, VSX2, VWC2L, WDR31, WDR93, WDR97, WFDC6, YIPF4, ZDHHC17, ZMYND12, ZNF20, ZNF605, ZNF655, ZNF804B

Silenced gene: CACNG6
